# A549 TUCIDINOSTAT 10UM 24H

Organism: Homo sapiens
Source: Enrichr library Sciplex Drug Perturbation Signatures 2025
Set type: genes differentially expressed after treatment with a drug or compound
Resource: https://jaspar.elixir.no/

Up-regulated or higher (499):
AGTPBP1 UBASH3B RNF115 PLCB1 LARP4 FAM13B DLGAP4 ENTREP2 ENOX2 SFTPA2 UBE2H IGF2BP3 CHD4 GALNT1 PRKCA PLPP1 ACSL3 ARHGAP5 GLS2 FAU MYCBP2 RPS6 ERH SDK1 DOCK4
VPS13A WWC1 USP25 P3H1 IGF1R CAMK1D BICC1 YWHAQ HERC4 FHIT TIAM1 MEAK7 PTPRG CNNM1 FKBP14 HIF1A AIG1 AKAP6 DOCK5 DSPP PPM1E NUP153 WWTR1 ARMH1 DPYSL5
RAB11FIP1 PLEKHH2 ARID5B NCAPD2 KDM4B BSG NSD3 ELL2 NBEAL1 HIP1 AAGAB ANXA1 ZNF780B MLEC MED13L PSD3 FGD6 TECPR1 SPTBN1 RIC1 PKM ZNF217 ARHGAP18 POLR2L AKAP11
BPNT2 GMCL1 RBM15 SESN3 SQLE OSBPL9 SFPQ FDFT1 ST6GALNAC3 ZMAT4 PLD3 CATSPER2 SYT1 FAM107B PRSS3 CPSF1 TBC1D4 IQGAP1 ABLIM1 VMP1 PARD3 VTI1A NFAT5 MUSK COL5A2
MAGI3 CAVIN1 ACACA RPL5 TXNRD1 TNFAIP8 DNM3 IER3 AMN1 RPL37A USP9X EDA LPCAT3 DENND1A ACTN1 PTPRF SLC38A1 AHNAK2 HDAC9 PAPSS2 ATP8B1 RIMS2 THEM4 MBNL1 MAP1B
AKR1C2 STOM SLC4A8 STRBP GDA ZSWIM6 BICDL1 CASK AGFG1 ATF6 HLTF GALNT6 ACSL4 NEDD4L SNX14 PPP3CA CRIP2 SMG1 PRKD2 SLFN5 CLU ARHGAP24 PTBP3 IL6ST A4GALT
NCOR2 RNF24 ATP2B1 BRI3BP GSTP1 ILRUN SEC14L1 ATP6V0E1 POGZ ALDH3A1 CDH2 FLNA AMBRA1 SLC12A2 EML4 TMEM164 ACTN4 RBM20 AFF1 UBE3D CRIM1 JPT1 SBF2 NAA35 PUM1
HM13 KIAA1671 SNRPD3 FMN1 FCGBP TACC2 UACA BMERB1 SCD KSR2 FRAS1 PHLDB2 RPL31 EGFR SWAP70 NR6A1 ADAM10 MYH14 PTPRJ RIC8B FGD4 ANKRD11 PABPC1 RPS19 TPR
HIBADH SLIT3 SLC35D4 TANC1 NHS CACNG7 STAT3 RAB10 RABGAP1L EGR1 YWHAG TRAM2 FLYWCH1 RTN4 MCU DYNC2H1 TTLL7 LAMC1 SLC2A3 MACROD2 RRBP1 CHST11 JAK1 SARAF MON2
SLC23A1 MYO1E KRT18 SLC6A6 SH3KBP1 SF3B1 DHCR24 BORCS5 AP1S3 RNF13 HSP90AA1 SPOPL MBTD1 VPS13C FGGY SERPINB1 COL4A4 PRKCI CADM2 RSU1 LIMCH1 GALK2 CLTC DDX50 RPS2
PRICKLE1 ADGRV1 RPLP1 PCNX2 TMTC3 ITGA3 PCSK5 KLHL29 CYTH3 SEL1L TFPI2 UGCG HSPA5 BZW2 NONO RPS6KA3 DLC1 ARHGAP29 PGRMC2 RAB3B ATP2A2 JAG1 SMAD3 SLC16A3 ANXA4
CCNYL1 RASAL2 CLSTN1 TGM2 SCN9A CCDC91 CEMIP2 EEPD1 NQO1 SSBP2 TAOK3 DHCR7 CERT1 PDXK FOXP2 RAB31 SH3PXD2B AUTS2 EXT1 COPA AGR2 ENAH NOCT TMEM205 P2RX4
RPS17 ABL2 ABTB2 ARHGAP9 UBE2E2 TGFB1 TASP1 FAM81A MACF1 LPCAT2 EPAS1 RDX MAML2 EIF1 CYB5B NT5DC3 SEMA3C AKAP13 CARMIL1 ATP1B1 UBAP2 GPBP1L1 ANKRD17 MBNL2 RALGAPA2
PFKFB3 ATG10 COX6A1 FOXK2 TNS4 AHNAK ZNF367 FNDC3B NCOA3 SFMBT2 SIL1 GOLGA4 CNOT10 ENOX1 SLC1A5 RNF43 NPTXR FRMD5 SBNO1 PGPEP1 NBEA SLC2A13 COX8A SLC35F3 COX7A2
TMF1 NME7 GAN CADM1 XYLT1 TAC4 TUBA1A DDX10 JAZF1 TRAPPC9 PTEN LMO7 ASTN2 LIMA1 CARHSP1 CLEC16A PPP2R2A PTGS2 FGFR1 NCKAP5 TANC2 TAX1BP1 ZNF609 TTC7A ERBB4
MPG PLOD2 BABAM2 PCLO RAB3GAP2 MUC5AC SOX4 NCOA7 BCL2L1 RTN3 MLXIPL CEACAM6 LRBA RORA ROCK2 AKR1C1 CMIP PRSS23 EXOC6B AK1 PPCDC KMT2C SKAP2 RPL23 EIF4G3
SLMAP PPFIBP1 ADD3 TPD52 LMBR1 ETV6 REV3L LEPROTL1 KRT8 KRT19 NCEH1 CALR PIKFYVE SYTL2 AAK1 LUZP1 PTAR1 UBB CTNNA1 CYP24A1 RHOF MYO1B SAMD12 CDIN1 FMNL2
SLC39A14 NDRG1 GRB2 MED12L ARIH1 PRAG1 TMEM135 HMGCS1 SPTAN1 RBM47 FNBP1L FRK HEATR5A DIP2B DENND4A GPRC5A AREG XPR1 PICALM ZFAND5 SND1 UGGT2 PDIA6 BCAS4 RERE
AKR1B1 FLNB RAB7A APP TYW1B NPAS2 TMEM123 LAMP1 NEBL FBXW8 CPM STON2 FAT1 IMMP2L ITPR2 HSD17B12 MICU1 ELF3 CHRM3 ATRNL1 SMYD3 SERTAD2 ADAM23 FXYD5 PDZD8
ERC2 UTRN POU2F1 VCL S100A10 HABP4 DCBLD2 MAP3K9 ACYP2 COL26A1 PDLIM5 TMED10 RASSF3 LGSN ALCAM TSG101 DNAH7 RPS18 URB1 NMNAT2 TRIO TAF3 FZR1 OTUD7A

Down-regulated or lower (500):
ABCC1, ABCC2, ABCC3, ABCC4, ABHD12, ABL1, ACAP2, ACBD3, ACOD1, ADAM17, ADNP, AGO2, AHCTF1, AKR1B10, ALDH1A1, ALDH3B1, ALG13, ANAPC5, ANKIB1, ANP32A, AP2B1, APPBP2, APPL2, ARB2A, ARHGAP1,
ARHGAP11B, ARHGAP26, ARHGEF28, ARID1B, ARID2, ARID4B, ASAP1, ASH1L, ASPH, ASPM, ATE1, ATP9A, ATXN7, AUP1, B4GALT1, BAZ1B, BAZ2B, BCAS3, BDP1, BLM, BMPR1B, BPTF, BRAF, BRCA1, BRD4,
BRIP1, BTBD7, BTRC, C1RL, C5, CA12, CACNA1D, CACNA2D1, CAND1, CAPNS1, CCT3, CDC27, CDC42SE2, CDK12, CDKAL1, CDR2, CEMIP, CENPF, CENPP, CERS6, CHD3, CHPT1, CKAP5, CLASRP, CLDN2,
CLIP2, CLIP4, CLNS1A, CNOT4, CNOT6, CNTN1, CNTNAP3, CNTNAP3B, COG5, COG7, COMMD1, COP1, CP, CPEB2, CPLX2, CPSF7, CREBBP, CSDE1, CSGALNACT1, CSTPP1, CTBP2, CTDSPL, CTSD, CUX1, CYRIB,
CYSTM1, DAPK1, DDX46, DENND5A, DENND5B, DGKG, DHRS3, DHX9, DIAPH2, DLG5, DNAJC11, DNAJC7, DNM1, DNMT3A, DOCK1, DSTN, DUSP4, ECPAS, EDN1, EEF1D, EFNA5, EFTUD2, EGLN1, EHBP1, EIF2AK2,
EIF3A, EP300, EPB41L1, EPRS1, ERBIN, ERMP1, ETF1, ETNK1, EVA1C, EYA3, FAF1, FAM168B, FAM193A, FAM222B, FANCC, FBXL17, FBXO17, FBXW11, FBXW7, FCHSD2, FILIP1, FKBP10, FN1, FOSL1, FOXJ3,
FOXP1, FTL, FUS, GAPDH, GBE1, GCLC, GCLM, GCN1, GEN1, GGNBP2, GLG1, GLIS3, GNPDA1, GOLGB1, GPATCH8, GPC6, GPHN, GSR, GTF3C2, GULP1, HACD2, HDAC8, HDGF, HECW1, HGD,
HGSNAT, HILPDA, HIPK2, HNRNPUL1, HP1BP3, HSPD1, IDE, IER5L, IGF2BP1, IGFBP4, IGSF1, IGSF11, IMMT, INTS7, IQCB1, IREB2, IRS2, ITSN1, KANK1, KANSL1, KAT6B, KDELR1, KDM3B, KDM5A, KEAP1,
KIF18B, KIF5B, KIFC3, KLHDC4, KMT2A, KMT5B, KNTC1, KPNB1, KRT81, KYNU, LAMA5, LARP1, LCLAT1, LGALS12, LIMS1, LITAF, LLGL2, LOC112694756, LPGAT1, LPP, LRP10, LRP1B, LRP8, LRPAP1, LRRC58,
LRRFIP2, LRRK1, LRRK2, LSM14A, MAML3, MAP2K4, MAP2K5, MAP3K2, MAP3K20, MAP4K3, MAP7, MAPK1IP1L, MAPKAP1, MAVS, MBD5, MCM8, MCPH1, MDFIC, MED13, METTL16, MGLL, MIA3, MIER1, MIS18BP1, MKI67,
MKLN1, MLPH, MRE11, MRPL13, MRTFB, MSH3, MSI2, MTA3, MTCL2, MTHFD1L, MTUS1, MUC5B, MYADM, MYO18A, MYO19, MYOF, NAA25, NAA50, NAMPT, NCKAP1, NCOA2, NCOA6, NCOR1, NDUFS4, NEDD4,
NF1, NFE2L2, NFIA, NFIB, NHSL1, NINL, NLGN4Y, NPEPPS, NPLOC4, NR1D2, NR3C1, NRCAM, NRIP1, NRP1, NSD1, NSD2, NSMCE2, NTN4, NUCKS1, NUDCD3, NUP107, NUP155, NUP98, OPA3, OPHN1,
OSGIN2, P4HB, PA2G4, PAPPA, PARP4, PCBP2, PCDH9, PCDHB16, PCNX4, PDE10A, PDE3A, PDE4D, PDE7A, PDE8A, PDS5A, PER2, PFN1, PHACTR2, PHACTR4, PHC3, PHGDH, PHKB, PLEC, PMEPA1, POC1B,
POLA1, POLE2, POLR1A, PPARG, PPP1R9A, PPP4R1, PPP4R3A, PPP4R3B, PPP6R2, PRC1, PRKAR1B, PROS1, PRPF8, PRR11, PRR14L, PRTG, PTK2, PTPN12, PTPRM, QRICH1, R3HDM2, RAB11FIP3, RAB6A, RABGAP1, RALGAPA1,
RAP1B, RBFOX2, RBFOX3, RBL1, RBM3, RBM39, RBM6, RBMX, RBPMS, RDH10, RECQL, RHOBTB1, RHPN2, RICTOR, RIN2, RNF145, RNF19A, RPH3AL, RPL30, RPRD2, RPS11, RPS4X, RPS8, RPS9, RUFY2,
SAE1, SARS2, SCRN1, SENP6, SEPTIN6, SEPTIN9, SETBP1, SETD5, SETDB1, SFXN5, SHANK2, SHLD1, SHLD2, SIPA1L3, SKIL, SLC22A3, SLC25A2, SLC25A21, SLC38A9, SLC5A11, SLC7A11, SLC7A5, SLF1, SMARCC1, SMC1A,
SMC4, SMC5, SMC6, SMG6, SMIM44, SMOX, SNAP25, SNRNP200, SNRPA, SNX4, SOCS6, SON, SPATA6L, SQSTM1, SRC, SREK1, SRPK1, SRRM2, SRSF4, ST6GAL2, STAG2, SVIL, SYMPK, SYNRG, SYT17,
TACC1, TAMM41, TAPBP, TBC1D5, TBC1D8, TBX18, TCERG1, TCF12, TCF25, TENT2, TESC, TFPI, TGFBR2, THSD4, THSD7A, TLK2, TM4SF20, TM9SF3, TM9SF4, TMCC1, TMEM117, TMEM156, TMEM87A, TMPRSS4, TNS3,
TP53, TPM4, TPX2, TRAP1, TRPC4AP, TSEN2, TTC27, TUBA1B, TUBB4B, TUFM, UBAP1, UBAP2L, UBTF, UBXN4, UCK2, UGDH, UHRF2, UNC13B, UNC93B1, UNK, USP14, USP36, USP47, UTP20, UTY,
VCP, VIM, VPS35L, WDHD1, WDR44, WDR62, WNK1, WWOX, XPO1, XRCC5, ZBTB20, ZBTB38, ZFAND3, ZFHX3, ZFR, ZMYM2, ZNF146, ZNF254, ZNF280D, ZNF507, ZNF518A, ZNF618, ZNF644, ZRANB3, ZZEF1
